# CPC009 HCC515 6H-BRD-K42499654-10.0

Organism: Homo sapiens
Source: Enrichr library LINCS L1000 Chem Pert
Set type: genes differentially expressed after treatment with a drug or compound
Resource: https://clue.io/

Up-regulated or higher (43):
PHKB, HSP90B1, ACTB, ZNF586, BCL2, ALDOB, DHRS7, EPS15, RNF34, UTP14A, CYLD, DICER1, ATP2C1, ARRB2, ATP2A3, IL17RC, MATCAP2, XBP1, COL11A2, MBNL1, PHGDH, IGHM, HSPH1, CEP97, NREP,
BNC2, CLDN7, ADRA1A, KCNK5, KLHL21, INVS, POLD4, BSPRY, SYNGR3, ADCY2, MELK, AMZ2, AQP1, IL16, SH3BP5, PTK2B, CNPY2, LYRM1

Down-regulated or lower (28):
- AAK1 (AP2 associated kinase 1)
- APLNR (apelin receptor)
- ATG3 (autophagy related 3)
- ATXN2L (ataxin 2 like)
- C2orf72 (chromosome 2 open reading frame 72)
- CASP6 (caspase 6)
- CDC14A (cell division cycle 14A)
- CLEC7A (C-type lectin domain containing 7A)
- DHX38 (DEAH-box helicase 38)
- DNTTIP2 (deoxynucleotidyltransferase terminal interacting protein 2)
- EIF5A (eukaryotic translation initiation factor 5A)
- IPPK (inositol-pentakisphosphate 2-kinase)
- ISL1 (ISL LIM homeobox 1)
- ITCH (itchy E3 ubiquitin protein ligase)
- ITFG2 (integrin alpha FG-GAP repeat containing 2)
- ITIH4 (inter-alpha-trypsin inhibitor heavy chain 4)
- KLHL27 (kelch like family member 27)
- MAP2K2 (mitogen-activated protein kinase kinase 2)
- NR2C2 (nuclear receptor subfamily 2 group C member 2)
- PTPRF (protein tyrosine phosphatase receptor type F)
- PUM2 (pumilio RNA binding family member 2)
- RBPMS (RNA binding protein, mRNA processing factor)
- ZNF783 (zinc finger protein 783)
- ZNF79 (zinc finger protein 79)
- ZNHIT2 (zinc finger HIT-type containing 2)
- ZNHIT3 (zinc finger HIT-type containing 3)
- ZNHIT6 (zinc finger HIT-type containing 6)
- ZSCAN12 (zinc finger and SCAN domain containing 12)
